# K562 AMG-900 10UM 24H

Organism: Homo sapiens
Source: Enrichr library Sciplex Drug Perturbation Signatures 2025
Set type: genes differentially expressed after treatment with a drug or compound
Resource: https://jaspar.elixir.no/

Up-regulated or higher (499):
ABHD2, ABHD3, ACSM3, ACVR1, ACYP2, ADAM10, ADAMTS14, ADAMTS6, ADGRB3, ADGRV1, ADH5, ADNP, ADNP2, AFF4, AFTPH, AHNAK, AIG1, AK3, ANAPC5, ANKIB1, ANKRD28, ANKS1A, ANP32A, ANP32B, APBA2,
APLP2, ARAP3, ARHGAP11B, ARHGAP28, ARID4A, ASH2L, ATAD2, ATG12, ATG7, ATP2B4, ATP6AP1, ATP9B, ATXN7L1, B2M, BABAM2, BCCIP, BCL2L1, BDP1, BHLHE40, BICD1, BLM, BLTP1, BMP2K, BMPR1A, BMPR2,
BRD10, BRIP1, BRWD1, BSG, BTBD7, BUB1, CA8, CAP1, CASS4, CATSPERB, CBX3, CCAR1, CCDC88A, CCDC91, CCSER2, CD53, CD81, CDC42BPA, CDC42SE2, CDCP1, CDH12, CENPB, CENPF, CENPP, CEP170,
CEP192, CFAP161, CHPT1, CHST11, CIZ1, CLASP2, CMBL, CNNM2, CNTRL, COG5, COL18A1, COLGALT2, COP1, CORO1C, COX6A1, COX6B1, COX8A, CPPED1, CPQ, CR1L, CRADD, CRPPA, CTTN, CUL5, CYB561A3,
DAG1, DCAF7, DCHS2, DDOST, DECR1, DENND1A, DENR, DHDDS, DHRS3, DLG5, DMXL1, DNAH14, DNAJC6, DOCK2, DOCK9, DSG2, DTL, DYM, EFCAB14, EHBP1, ELAPOR2, ELF2, ELOVL7, EMC3, ENSA,
EPS15, ERC2, ERMAP, ESCO1, ESYT1, EXO1, EXOC6B, FAM178B, FAM53C, FAM78A, FANCL, FAU, FBXL13, FBXL17, FBXL20, FCHSD2, FGF13, FLNA, FLOT2, FNIP2, FOXP1, FUS, FYB1, GABRG3, GALNT10,
GARRE1, GATA1, GATAD1, GLB1, GMEB1, GNG5, GOLGA4, GPATCH2L, GPBP1, GPC5, GPD2, GRB10, GSE1, GYPE, H2AC6, H2AZ2, HBA1, HBA2, HBG1, HBG2, HBZ, HDGF, HERC1, HLA-E, HMGN1,
HMMR, HNRNPD, HS2ST1, HS3ST3A1, IDE, IFNAR1, IFNAR2, IGF2BP3, IGF2R, IL23R, INPP5B, INTS6L, INVS, IQGAP2, ITSN1, JAK2, JMJD1C, KCMF1, KDELR1, KDM2B, KHDRBS1, KHSRP, KIAA1328, KIF20B, KLHL5,
LAMP2, LAPTM5, LBR, LMBR1, LNX1, LRIF1, LRP10, LRRC61, LSR, LTBP1, LYPLA1, MACC1, MACROD1, MACROH2A1, MAN1A1, MARCHF6, MAST2, MASTL, MBNL2, MBOAT7, MBTD1, MCF2L2, MCFD2, MDK, MED15,
MEF2C, MEIS1, MEIS2, MELK, MFGE8, MICU2, MINDY3, MLLT10, MMAB, MMP12, MMS22L, MOB3B, MORF4L1, MPG, MPPE1, MTHFD1, MTHFR, MYCBP2, MYH10, MYO3B, MYO9A, NBAS, NCAM2, NCEH1, NCOA2,
NELFA, NEMF, NHLRC3, NLK, NOL10, NOL9, NOSTRIN, NSRP1, NUDT3, NUP153, NUP54, NVL, OFD1, OPHN1, ORAI2, OSBPL9, OXCT1, PABPC1, PARN, PARP4, PCCA, PCDH9, PCGF6, PCMT1, PDCD6IP,
PDE8A, PDIA6, PDS5A, PEAK1, PFKFB4, PGPEP1, PHF12, PHF19, PHIP, PHKA2, PHLPP1, PIGC, PIGN, PIK3CB, PIP5K1A, PLIN3, PLXNB2, PMEPA1, PPARGC1B, PPFIA1, PPIG, PPM1F, PPP1R12B, PPP1R16B, PPP2R5C,
PPP4R1, PRELID2, PRKAR2A, PRKAR2B, PTPRC, PUM1, QSER1, R3HDM1, RAB10, RAB27B, RABEP2, RABGAP1L, RACK1, RAI14, RALY, RANBP9, RAP1B, RBBP8, RBM15, RBM20, RBM26, RCC1, RCL1, RELN, RESF1,
RFWD3, RFX7, RHAG, RHOBTB3, RHOG, RHOQ, RHOT1, RICTOR, RNASET2, RNF144A, RNF149, ROCK1, RPL11, RPL13A, RPL14, RPL15, RPL18, RPL31, RPL32, RPL35A, RPL36A, RPL37, RPL37A, RPL39, RPL5,
RPL7, RPLP0, RPLP1, RPLP2, RPRD2, RPS11, RPS14, RPS18, RPS20, RPS21, RPS23, RPS24, RPS29, RPS3, RPS5, RPS6, RPS6KA3, RPS8, RPS9, RTTN, RUNX1, SACK1A, SCG3, SDHC, SEPTIN11,
SEPTIN6, SERPINH1, SF1, SFI1, SFMBT2, SFTPA2, SHMT1, SIMC1, SKA2, SLC25A12, SLC25A21, SLC25A23, SLC25A37, SLC30A10, SLC38A1, SLC39A3, SLC44A5, SLCO2B1, SMAD2, SMARCC2, SMC1A, SMCHD1, SMYD3, SMYD4, SNX4,
SORCS1, SPC25, SPG11, SPIDR, SPIRE1, SREBF2, SSH2, SSR1, SSR2, ST3GAL2, ST8SIA6, STARD9, STAU2, STIL, STX7, STXBP5, SUSD1, SYCP2L, SYNGAP1, SYNJ2, TACC1, TAF1, TBC1D5, TBL1X, TCF12,
TCF7L2, TEC, TENM1, TENT2, TET1, TFDP2, THOC2, THRB, TLK1, TLN1, TMED8, TMEM184C, TMEM43, TMEM44, TNFAIP8, TOP2A, TOPBP1, TOX4, TPM3, TPR, TRAK1, TRANK1, TRIM56, TRPS1, TTC17,
TTC19, U2SURP, UBE2B, UBE2D2, UBE2D3, UBE2E1, UBE2K, UBR4, UIMC1, UPF3A, UQCR11, USP33, USP48, USP6NL, UVRAG, VAPA, VAPB, VAV1, VCL, VPS13B, VPS41, VTI1A, VWA8, VWDE, WDR33,
WDSUB1, WEE1, XKR3, XPO4, YEATS2, YES1, YIF1B, ZBTB20, ZBTB35, ZBTB44, ZC3HAV1, ZCCHC7, ZEB2, ZFR, ZMYM2, ZNF100, ZNF148, ZNF33A, ZNF33B, ZNF429, ZNF609, ZNF611, ZNF638, ZNF644

Down-regulated or lower (498):
TAF3, PKM, DDIT3, ARFGEF2, DCUN1D4, MSN, CPED1, RNF24, PRP4K, STK40, RNF168, PTPRS, CRY1, BIRC6, LARP1, HDAC4, OTUD7B, EEA1, TRIM24, MLXIP, TPST2, EGLN1, ABCB8, EIF4G1, HMGCS1,
PPIB, GPAT3, TNPO3, HSPA5, KDM2A, EIF4G2, MESD, PMS1, UBL4A, SESN2, MAU2, ACBD3, ANKRD11, PRKDC, ATF7IP2, INSIG1, DAPK1, P4HA1, TAB2, AK2, SLC6A8, UBE2J2, RNF138, SLC2A3, CUX1,
LARP4, PSMD1, RNGTT, TXNRD1, P4HB, ATXN2, PDLIM5, BAZ2B, KARS1, MTG2, ZC3H13, OLA1, EXOC2, TNRC6A, KIF14, SGMS1, PCSK7, KRT18, INO80D, STK4, MBOAT2, TASOR2, SEC23A, HP1BP3, TAOK3,
CDK13, NCOA3, MAP2K1, SLC7A11, HSP90B1, ELOF1, CHD4, MAP7, EXOC5, NAMPT, NFE2, NSMCE2, SNX3, SOS1, DYNC1H1, PTPN11, GALK2, ATXN10, CCDC57, ACTN4, ITCH, PPRC1, PSMA1, CCDC12, DHX57,
HIPK1, ZFPM2, TMPO, SRRM1, CAPZA2, FAM168B, JARID2, PSMD8, AP3B1, MVD, SRRM2, MECP2, CBX5, ETFA, TTC7B, WWOX, CALU, HEATR1, NFAT5, FLT1, NRDC, NGLY1, LARP4B, NR1H2, PTCD3,
GRB2, SIL1, ARID4B, LARGE1, NT5C2, KNTC1, SETD5, KIF21A, MRPL48, CAVIN1, TEX10, TGFB1, PRDX1, PHC3, HERC4, ELOVL6, R3HDM2, SLC19A1, MED13L, NCBP1, IARS1, ZDHHC14, FBXW7, EEFSEC, LRRC8B,
HDGFL3, TBCE, NPM1, PARD3B, SUPT6H, TNPO2, ATAD3B, OGT, HIPK2, GABRE, RC3H1, GBE1, PNPT1, SLC38A10, ZNF804B, LRPPRC, SCN9A, DDX46, GAB2, TNRC6B, FYCO1, SLC39A11, RANBP3, ECPAS, EP300,
TIMP1, BAZ1B, PGP, NDUFAF2, EFTUD2, MTOR, TRAM1, DTNBP1, SLC25A1, GGA2, PIBF1, GNPDA1, ANKRD17, EIF1, SCFD2, RANGAP1, NUP210, TFRC, HNRNPU, NUFIP2, RMND5B, PTPN7, SOAT2, PCDHB16, RCSD1,
THADA, SCARB1, TRAPPC9, PRRC2C, URB2, ARIH2, CTDSPL2, FBXW8, PRPSAP2, AAK1, TBP, CENPC, GAPVD1, DLGAP3, PUM2, IL6ST, ZFAND3, MACO1, KLHL22, KANSL1, UBE4B, GFPT1, SLC9A1, TMEM87A, CEP85,
MAP4K4, PRKAG1, KTN1, AK1, N4BP1, TBCD, HOMER1, HMGCR, NOP58, ARHGAP21, UBR3, FDFT1, RRAS2, PSMA5, DMD, SLC16A1, POLA1, UTP4, CMTM4, CEP350, TNRC18, TMEM87B, TRIM27, CRK, CEMIP2,
BLVRB, PTGES3, FDPS, LRP8, UBE3C, GATAD2B, MAML2, WDR26, GALNTL6, CLPTM1, ACSL3, ARID1A, MSMO1, METAP1, ENOSF1, POM121C, RNF121, URB1, TET3, NIBAN1, USP15, SEPTIN9, EHMT1, PRKRIP1, CCT4,
CD2AP, COPS2, AGO3, GNAQ, NIPBL, PRKAR1B, ELOVL5, MAP3K20, TAF15, PSMD11, P2RX1, ATP11B, GNB1, MBD4, EIF4E, SLC30A9, SND1, ILRUN, ANKRD12, ARHGAP35, SPOP, TCEA1, LIMS1, PPIL2, AFF1,
EEF1D, VMP1, SLC6A6, KRT8, MZF1, EVL, RABEPK, PRDM10, MDN1, CDC50A, NUP160, RBM39, ACSS2, ATL2, PPP6R3, RHBDD2, RAB8B, RYR1, XPOT, PSME4, PI4KA, VIM, CEP85L, CRKL, HMGA1,
BACH2, MAPK6, TMCC1, USO1, GAN, MAN1A2, STRBP, HNRNPUL1, LRP12, SNRNP70, PARD6B, RPS16, ZC3HC1, ZBTB5, SETD2, PRKCA, DDX17, LDLR, RNF213, DLG1, CYRIB, YAF2, TTC28, PLCL1, FBXO17,
POLR3E, ARID3A, ARHGEF12, MYB, FARSA, GORASP2, GATAD2A, AHI1, SSBP2, ANTXR2, RPRD1A, EGFL7, RECQL5, SLC43A3, PDE4D, RNF169, MACF1, CCT3, CSPP1, VPS51, UBE2G1, SATB2, FNBP4, MTCL2, HSPD1,
TXNDC11, KPNB1, PTP4A2, ZSCAN5A, ANKLE2, PRKCB, KLHDC10, MYO1D, TBCA, NFATC2IP, ENPP3, CBFA2T3, TULP4, ASPM, PREPL, CHD9, ST6GAL1, FAM13A, RAP1A, TOMM70, HSP90AB1, TSLIG1, BPTF, LIMA1, GMPR,
HSP90AA1, SH2B3, RTN4, HCFC1, SCD, G3BP1, GALNT5, DHX15, SRPK1, GDA, HUWE1, PIEZO1, ENO1, B4GALT5, ATP2A2, TNIK, RPL22, RBM19, TRNAU1AP, TMEM116, ANXA2, IQGAP1, CSE1L, RBM6, BMAL2,
PRRC2B, BZW2, MGAT5, RNF157, HPCAL1, AHCYL2, RUBCN, MAPK8, UBE2I, ASPH, TFF1, UTP14A, MAPK8IP3, SLC7A6, PFN1, TUBGCP5, YY1AP1, HNRNPF, MRRF, CANX, RERE, ALG8, SIK3, DIP2B, LDHA,
MKI67, UBXN2A, USP32, USP7, DNM2, EARS2, PUS7, ARL15, METTL16, VEZT, SEC24D, UBR1, SRPK2, DNAJA3, MBNL1, NPAT, NIPSNAP2, TAF1D, FHIT, MED13, SENP6, KMT5B, ZNRF3, FBXO11, ELL,
FAM3C, ALDH1A2, NPLOC4, GCLM, SENP5, DDX10, CTNNA1, CREBBP, PSMD2, SLC23A1, AGPS, UBR5, ANK1, PRR13, BTNL9, AHDC1, TUBD1, DNAJC5, EPC1, UBA2, LYRM4, SUPT16H, HMG20A
